Organism: Homo sapiens
Source: Harmonizome dataset LINCS L1000 CMAP Chemical Perturbation Consensus Signatures
Set type: small molecule perturbation
Association: gene-small molecule associations by differential expression of gene following small molecule perturbation
Measurement: gene expression by L1000 assay

Increased expression (10):
TBP LMO3 GAGE1 PLPP1 HAL SPIB FAM3C HS2ST1 IDE PMM1

Decreased expression (8):
- BMP4 (bone morphogenetic protein 4)
- EDAR (ectodysplasin A receptor)
- JMJD6 (jumonji domain containing 6, arginine demethylase and lysine hydroxylase)
- TM9SF3 (transmembrane 9 superfamily member 3)
- ATP8B1 (ATPase phospholipid transporting 8B1)
- MACROH2A2 (macroH2A.2 histone)
- U2AF2 (U2 small nuclear RNA auxiliary factor 2)
- ST3GAL1 (ST3 beta-galactoside alpha-2,3-sialyltransferase 1)

Gene set: BRD-K95400509
